Organism: Homo sapiens
Source: Harmonizome dataset CMAP Signatures of Differentially Expressed Genes for Small Molecules
Set type: small molecule perturbation
Association: gene-small molecule associations by differential expression of gene following small molecule perturbation
Measurement: gene expression by microarray

Increased expression (97):
- RUSC2 (RUN and SH3 domain containing 2)
- CYP3A4 (cytochrome P450 family 3 subfamily A member 4)
- NFKBIL1 (NFKB inhibitor like 1)
- TBX3 (T-box transcription factor 3)
- KIF22 (kinesin family member 22)
- AKAP10 (A-kinase anchoring protein 10)
- RPL35A (ribosomal protein L35a)
- S100A8 (S100 calcium binding protein A8)
- DLGAP4 (DLG associated protein 4)
- FGFR4 (fibroblast growth factor receptor 4)
- PSG9 (pregnancy specific beta-1-glycoprotein 9)
- PLEC (plectin)
- ZNF821 (zinc finger protein 821)
- GSDMB (gasdermin B)
- DTNA (dystrobrevin alpha)
- TRIM2 (tripartite motif containing 2)
- FEZ2 (fasciculation and elongation protein zeta 2)
- ENOX2 (ecto-NOX disulfide-thiol exchanger 2)
- TOR1AIP1 (torsin 1A interacting protein 1)
- MFAP3 (microfibril associated protein 3)
- IKZF1 (IKAROS family zinc finger 1)
- H2BC11 (H2B clustered histone 11)
- NOS1 (nitric oxide synthase 1)
- TCF3 (transcription factor 3)
- CA5BP1 (carbonic anhydrase 5B pseudogene 1)
- ENGASE (endo-beta-N-acetylglucosaminidase)
- GTF3C2 (general transcription factor IIIC subunit 2)
- TLR5 (toll like receptor 5)
- TSC2 (TSC complex subunit 2)
- LRRC40 (leucine rich repeat containing 40)
- TTC38 (tetratricopeptide repeat domain 38)
- OGFR (opioid growth factor receptor)
- LIME1 (Lck interacting transmembrane adaptor 1)
- SECTM1 (secreted and transmembrane 1)
- SCYL2 (SCY1 like pseudokinase 2)
- TAPBP (TAP binding protein)
- INO80B (INO80 complex subunit B)
- AGER (advanced glycosylation end-product specific receptor)
- SIPA1 (signal-induced proliferation-associated 1)
- CFLAR (CASP8 and FADD like apoptosis regulator)
- TAF6L (TATA-box binding protein associated factor 6 like)
- GNL3L (G protein nucleolar 3 like)
- GPR137 (G protein-coupled receptor 137)
- PDE4DIP (phosphodiesterase 4D interacting protein)
- NCKIPSD (NCK interacting protein with SH3 domain)
- RABIF (RAB interacting factor)
- LPCAT3 (lysophosphatidylcholine acyltransferase 3)
- CLGN (calmegin)
- PLA2G6 (phospholipase A2 group VI)
- TFPI (tissue factor pathway inhibitor)
- MTA1 (metastasis associated 1)
- GPR157 (G protein-coupled receptor 157)
- KRT6B (keratin 6B)
- CBFA2T2 (CBFA2/RUNX1 partner transcriptional co-repressor 2)
- GPATCH3 (G-patch domain containing 3)
- TCF25 (TCF25 ribosome quality control complex subunit)
- GNAZ (G protein subunit alpha z)
- RBMS2 (RNA binding motif single stranded interacting protein 2)
- ACADS (acyl-CoA dehydrogenase short chain)
- WDR25 (WD repeat domain 25)
- IFNW1 (interferon omega 1)
- UBTD1 (ubiquitin domain containing 1)
- TMEM63A (transmembrane protein 63A)
- CNPY4 (canopy FGF signaling regulator 4)
- PLEKHF1 (pleckstrin homology and FYVE domain containing 1)
- GAP43 (growth associated protein 43)
- FGFR1 (fibroblast growth factor receptor 1)
- CASP2 (caspase 2)
- TMPRSS2 (transmembrane serine protease 2)
- SCNN1B (sodium channel epithelial 1 subunit beta)
- LIMCH1 (LIM and calponin homology domains 1)
- PCSK6 (proprotein convertase subtilisin/kexin type 6)
- UPK3B (uroplakin 3B)
- APBB2 (amyloid beta precursor protein binding family B member 2)
- TET3 (tet methylcytosine dioxygenase 3)
- CREB1 (cAMP responsive element binding protein 1)
- KRT83 (keratin 83)
- VPS53 (VPS53 subunit of GARP complex)
- ASIC1 (acid sensing ion channel subunit 1)
- SNAPC2 (small nuclear RNA activating complex polypeptide 2)
- GALK1 (galactokinase 1)
- ELL (elongation factor for RNA polymerase II)
- SND1-IT1 (SND1 intronic transcript 1)
- PDK2 (pyruvate dehydrogenase kinase 2)
- FBRS (fibrosin)
- SRPRA (SRP receptor subunit alpha)
- RARA (retinoic acid receptor alpha)
- CCNT2 (cyclin T2)
- SOX9 (SRY-box transcription factor 9)
- ADAM5 (ADAM metallopeptidase domain 5 (pseudogene))
- U2AF2 (U2 small nuclear RNA auxiliary factor 2)
- N4BP1 (NEDD4 binding protein 1)
- DGKE (diacylglycerol kinase epsilon)
- CACNA1H (calcium voltage-gated channel subunit alpha1 H)
- TPP1 (tripeptidyl peptidase 1)
- CEACAM5 (CEA cell adhesion molecule 5)
- DPF3 (double PHD fingers 3)

Decreased expression (99):
- KCNK10 (potassium two pore domain channel subfamily K member 10)
- SLC52A1 (solute carrier family 52 member 1)
- GJA8 (gap junction protein alpha 8)
- HHAT (hedgehog acyltransferase)
- DTX2 (deltex E3 ubiquitin ligase 2)
- ROM1 (retinal outer segment membrane protein 1)
- MORN1 (MORN repeat containing 1)
- CCNJL (cyclin J like)
- ADGRG2 (adhesion G protein-coupled receptor G2)
- ZFHX4 (zinc finger homeobox 4)
- BET1L (Bet1 golgi vesicular membrane trafficking protein like)
- WFDC2 (WAP four-disulfide core domain 2)
- IRS4 (insulin receptor substrate 4)
- TRIM21 (tripartite motif containing 21)
- FAAH (fatty acid amide hydrolase)
- KCTD17 (potassium channel tetramerization domain containing 17)
- PGGT1B (protein geranylgeranyltransferase type I subunit beta)
- CSF1R (colony stimulating factor 1 receptor)
- HS3ST3A1 (heparan sulfate-glucosamine 3-sulfotransferase 3A1)
- SLC4A3 (solute carrier family 4 member 3)
- DLK1 (delta like non-canonical Notch ligand 1)
- KLK5 (kallikrein related peptidase 5)
- TSNAXIP1 (translin associated factor X interacting protein 1)
- CEMIP (cell migration inducing hyaluronidase 1)
- POMT2 (protein O-mannosyltransferase 2)
- ZFP30 (ZFP30 zinc finger protein)
- ZNF358 (zinc finger protein 358)
- POLM (DNA polymerase mu)
- OR7E47P (olfactory receptor family 7 subfamily E member 47 pseudogene)
- DNALI1 (dynein axonemal light intermediate chain 1)
- CLIP4 (CAP-Gly domain containing linker protein family member 4)
- CES3 (carboxylesterase 3)
- CD79B (CD79b molecule)
- ABCB4 (ATP binding cassette subfamily B member 4)
- SREK1IP1 (SREK1 interacting protein 1)
- CHRNA2 (cholinergic receptor nicotinic alpha 2 subunit)
- ZNF205 (zinc finger protein 205)
- PNPLA3 (patatin like domain 3, 1-acylglycerol-3-phosphate O-acyltransferase)
- RHBG (Rh family B glycoprotein)
- CKMT2 (creatine kinase, mitochondrial 2)
- FBXW4P1 (F-box and WD repeat domain containing 4 pseudogene 1)
- OR2F1 (olfactory receptor family 2 subfamily F member 1)
- PSG4 (pregnancy specific beta-1-glycoprotein 4)
- AFF4 (ALF transcription elongation factor 4)
- FGF4 (fibroblast growth factor 4)
- LIMS2 (LIM zinc finger domain containing 2)
- TRDMT1 (tRNA aspartic acid methyltransferase 1)
- BIRC7 (baculoviral IAP repeat containing 7)
- PHEX (phosphate regulating endopeptidase X-linked)
- PDE9A (phosphodiesterase 9A)
- ATF3 (activating transcription factor 3)
- PREX2 (phosphatidylinositol-3,4,5-trisphosphate dependent Rac exchange factor 2)
- A2M (alpha-2-macroglobulin)
- CATSPERZ (catsper channel auxiliary subunit zeta)
- TTLL1 (TTL family tubulin polyglutamylase complex subunit L1)
- HAMP (hepcidin antimicrobial peptide)
- ATAT1 (alpha tubulin acetyltransferase 1)
- C1QB (complement C1q B chain)
- BTF3P12 (basic transcription factor 3 pseudogene 12)
- TRAIP (TRAF interacting protein)
- LRRC20 (leucine rich repeat containing 20)
- SCGB1A1 (secretoglobin family 1A member 1)
- TAS2R3 (taste 2 receptor member 3)
- AMPD1 (adenosine monophosphate deaminase 1)
- POU4F2 (POU class 4 homeobox 2)
- UCN (urocortin)
- UNC119 (unc-119 lipid binding chaperone)
- ARHGEF17 (Rho guanine nucleotide exchange factor 17)
- GAL3ST4 (galactose-3-O-sulfotransferase 4)
- AVPR1B (arginine vasopressin receptor 1B)
- CBLIF (cobalamin binding intrinsic factor)
- HOXA4 (homeobox A4)
- PKD1L1-AS1 (PKD1L1 antisense RNA 1)
- PLEKHA2 (pleckstrin homology domain containing A2)
- HLA-J (major histocompatibility complex, class I, J (pseudogene))
- METTL16 (methyltransferase 16, RNA N6-adenosine)
- CYP26B1 (cytochrome P450 family 26 subfamily B member 1)
- GABRA2 (gamma-aminobutyric acid type A receptor subunit alpha2)
- F11 (coagulation factor XI)
- RAC3 (Rac family small GTPase 3)
- CYP4F8 (cytochrome P450 family 4 subfamily F member 8)
- NALF1 (NALCN channel auxiliary factor 1)
- MUC3B (mucin 3B, cell surface associated)
- LYL1 (LYL1 basic helix-loop-helix family member)
- MSI1 (musashi RNA binding protein 1)
- CNTN5 (contactin 5)
- CDON (cell adhesion associated, oncogene regulated)
- PRKCE (protein kinase C epsilon)
- PTGER2 (prostaglandin E receptor 2)
- ARL15 (ARF like GTPase 15)
- OR1D2 (olfactory receptor family 1 subfamily D member 2)
- COL16A1 (collagen type XVI alpha 1 chain)
- RAB30 (RAB30, member RAS oncogene family)
- OLFML2A (olfactomedin like 2A)
- TRMT9B (tRNA methyltransferase 9B (putative))
- DES (desmin)
- GSTT4 (glutathione S-transferase theta 4)
- ZSCAN2 (zinc finger and SCAN domain containing 2)
- ARR3 (arrestin 3)

Set: pioglitazone-5925
